Gene set: Micrornas Feature Maintenance Adipocytes GSE60165 1
Species: Mus musculus
Database: Enrichr library RNAseq Automatic GEO Signatures Mouse
Study: GSE60165
Set type: genes differentially expressed between conditions of a GEO RNA-seq study

Up-regulated or higher (250):
Slc2a4rg-ps, Plekhg6, Gldn, Inppl1, Prnp, Hk1, Fxyd7, Rragd, Pdk4, Rabgap1l, Plekhm2, Prodh, Mllt6, Alcam, Csrnp2, Tmc4, Accs, Creld1, Tom1l2, Klhl21, Map1b, Mapk3, Wfs1, Porcn, Pcgf2,
Osbpl11, Abcc1, Ppcdc, Rasal2, Socs7, Ccdc159, Hsd17b8, Khnyn, Rab11fip3, Epb41l4a, Slc25a37, Angptl6, Nr1d1, Synj2, Dgkd, Tmem82, Tnip1, Aox1, Maff, Doc2g, Mcu, Grina, Ybx2, Mrm1, Arl2bp,
Cdk16, Tbc1d20, Mapre3, Fry, Fbxo31, Chka, Rarg, Ampd3, Cox6a1, Tlcd3b, Bcl6, Ednrb, Dhx32, Pde4d, Ggnbp1, Inpp4a, Mcoln1, Gpr146, Rmi1, Abca2, Dnajb12, Plcd3, Prkab2, Ahcy, Srxn1,
Dlg2, Gtf2ird1, Bid, Ca6, Sh2d6, Tpcn1, Pan2, Rapgef5, Gsto1, Smox, Ctnna1, Wdtc1, Rbm38, Dqx1, Esyt1, Tns2, Hmg20b, Zyx, Dennd4c, Med22, Tob2, Slc41a3, Dip2c, Stxbp2, Dctn2,
Vegfa, Coq8b, Myo1d, Lama1, Eps8l2, Hk2, Zc3h6, Agap1, Bri3, Arhgap32, Pfkfb3, Hyal1, Rab11fip5, Cspg4, Cuedc1, Rassf7, Flcn, Tsku, Tex264, Rarres1, Ager, Gm20458, Tmem140, Dvl1, Prkd2,
Cpeb1, Flt3l, Ninj1, Acox3, Des, Cyp2d22, Kdm3a, Mafg, Ulk1, Lgals4, Fbxo44, Slc25a22, Smurf1, Cox14, Tmem11, Pmm1, Kctd15, Nectin2, Acad10, Ascc2, Plk2, Grik4, Muc2, Arhgef11, Notch1,
Plcd1, Raph1, Arhgap33, Hcn2, Dclk2, Trappc6a, Erlin1, Lrrc61, Mapk8ip3, Emp2, Cnih2, Farp1, Srpk1, Lonp1, Nxph4, Odf2, Tenm4, Ehbp1l1, Sirpa, Crip2, Baiap2, Rap1gap, Fxr2, Lamb2, Gtpbp2,
Palm, Snn, Plscr2, Urb1, Fbxo21, Slc25a23, Coro7, Snx21, Cyren, Zfp956, Ano1, Ndrg1, Fosl2, Grik5, Ephx1, Satb1, Rbpms, Dhx37, Sytl1, Lcn2, Kcnq4, Kalrn, Kifc2, Prdm15, Araf,
Clasrp, Klf11, Pbx2, Aff3, Mreg, Tgif1, Gm14519, Zmiz2, Slc49a3, Gm12481, Ap1g2, Sspo, Aifm2, App, Prpf40b, Lztr1, Xrcc6, Leng8, Snrnp70, Gna12, Gnpda1, Ppp4r1l-ps, Sh3tc2, Clk4, Rgl3,
Atxn1, Rufy4, Plcb3, Sphk2, Pld2, Limk2, Plekhf1, Csnk1e, Dhrs13, Map4k2, Parp4, Adrb2, Cnnm3, Akna, Vwa3a, Fads3, Wdr45, Tbx6, Coro6, Cecr2, Atf3, Sbf1, Scarf1, Ptpdc1, Sdr39u1

Down-regulated or lower (250):
Ace, Acsl1, Adam12, Adam19, Adam23, Adamts2, Aebp1, Aldh3b2, Angpt1, Angptl2, Anpep, Antxr1, Apod, Asph, Atp8b2, B2m, Bche, Bgn, Bhlhb9, Bicc1, Bmp1, C130074G19Rik, C1ra, C1s1, C3,
C4b, Ca13, Ca2, Ca3, Calm1, Ccar1, Ccdc80, Ccl11, Ccna2, Ccnb1, Ccnd1, Ccnd2, Cd248, Cd34, Cdh11, Cdkn1c, Cenpf, Cfb, Cfd, Cilp, Cip2a, Clca3a1, Clmp, Clspn, Clstn3,
Col14a1, Col16a1, Col1a2, Col3a1, Colec12, Cpe, Cped1, Cryab, Scp2, Cthrc1, Ctsk, Cxcl12, Cyp1b1, Cyp51, Dab2, Dcn, Dlk1, Dpt, Dpy19l1, E2f2, Efemp1, Egfr, Egr2, Ehhadh, Lbp, Emb,
Emp1, Ercc6l, Errfi1, Esco2, Esr1, Fam111a, Fam43a, Fbln2, Fbn1, Fcor, Fen1, Fgf10, Fkbp4, Fkbp9, Fmo2, Fn1, Fndc1, Foxm1, Frmd6, Fstl1, Gas6, Gas7, Gcsh, Ghr, Gk,
Glb1, Glul, Gpat4, Gpc6, Gpm6b, Gpnmb, Gpr153, Gys2, Hacd2, Hmmr, Hnrnpa1, Hp, Hsd11b1, Hsph1, Ifi205, Igf1, Igf2, Igfbp7, Il1r1, Insig1, Itga11, Itm2a, Kif11, Kif1a, Knstrn,
Kntc1, Kpna2, Lacc1, Lama2, Layn, Lgi2, Lima1, Lox, Loxl2, Lpar1, Lum, Map1a, Map7d2, Mcm5, Mcph1, Medag, Mest, Mfap2, Mfap4, Mfap5, Mgst1, Mki67, Mmgt1, Mmp14, Mmp19,
Mmp2, Mmp3, Ms4a4d, mt-Co1, Ncapg2, Ndc1, Net1, Nid1, Nid2, Nln, Nrep, Nrp1, Nsg1, Nt5dc2, Ntrk2, Nuf2, Osmr, Otop1, P4hb, Pa2g4, Pank3, Pappa, Pclaf, Pcolce, Pdgfra,
Pdgfrb, Pdia3, Pdia4, Pdpn, Plod2, Plpp3, Pole4, Postn, Ppl, Prc1, Prelp, Pros1, Pxdn, Rbms3, Reg1, Reps2, Rhoj, Rnase4, Rnd3, Rnf144a, Rpl39, Rps19, Rrm1, Rrm2, S100a6,
S1pr3, Saa3, Selenop, Septin6, Serpina3m, Serpina3n, Serping1, Sfrp1, Sfrp2, Sh3d19, Smc2, Soat1, Acat2, Sparc, Sparcl1, Spc25, Spon1, Srpx2, Ssr1, Stard4, Steap4, Sult1a1, Syn2, Tacc3, Tcim,
Tcp1, Tent5a, Tfrc, Tgfb1i1, Tgfbi, Tgfbr3, Thbs1, Thbs2, Thbs4, Thrsp, Timp2, Tmem120a, Tmem45a, Top2a, Tpm4, Trabd2b, Tspan11, Tubb5, Txndc5, Vcam1, Vcan, Vegfd, Wfdc21, Ywhab
